Organism: Homo sapiens
Source: Harmonizome dataset NIBR DRUG-seq U2OS MoA Box Gene Expression Profiles
Set type: drug perturbation
Association: gene-drug perturbation associations by differential expression of gene following drug perturbation
Measurement: gene expression by RNA-seq

Increased expression (5):
- KRT17 (keratin 17)
- CRYAB (crystallin alpha B)
- TAGLN (transgelin)
- TPM1 (tropomyosin 1)
- MYL9 (myosin light chain 9)

Decreased expression (4):
- MT2A (metallothionein 2A)
- ETV4 (ETS variant transcription factor 4)
- HMGA1 (high mobility group AT-hook 1)
- CDH4 (cadherin 4)

Set: AA-01-PS31_10uM
Dose=10uM, US10336774, Example 52, SHP2 allosteric inhibitor targeting PTPN11 (Novartis, 118247752)
Link: https://pubchem.ncbi.nlm.nih.gov/compound/118247752
